Organism: Homo sapiens
Source: Harmonizome dataset LINCS L1000 CMAP CRISPR Knockout Consensus Signatures
Set type: gene perturbation
Association: gene-gene associations by differential expression of gene A following perturbation of gene B
Measurement: gene expression by L1000 assay

Increased expression (248):
CXCL9, PHACTR2, CCP110, GPNMB, H1-0, TOX3, KCNS3, MFAP5, PAK1, IGF1, HLA-DQA1, RPS4Y1, ACOT9, NID1, PTGIS, ASPN, CADM1, INHBA, ETS2, DYNLL1, COQ8A, APOB, SLC20A1, GSTA1, COL4A3,
ACSL1, EIF1AY, MYO1B, MAP7, IL13RA2, FLRT3, PCNA, ADGRF5, LAPTM4B, HSD17B6, TENT5A, FGG, RNF128, RARRES2, ZDHHC11, H2AX, ALDH1A1, CCNA2, MAGED1, MMP2, HSD17B2, RASA4, PPP2R5E, AREG, ADI1,
KDR, KIF5B, GAB2, CXCL10, GNAS, CD55, CHGB, RBPJ, PHYH, ALOX5, MAGEA12, BEX1, APOA2, HHEX, MAEA, PDP1, SIRT3, SPINK1, TMSB15A, SLC46A3, DNAJA3, CP, ITGA6, CYP2B6, DAPK1,
EXPH5, COL10A1, AKAP7, PAWR, MS4A4A, ST6GALNAC5, RBPMS, CYP2C8, RTL8C, SCAF4, GREM1, NKX2-1, SLBP, CES1, SAMSN1, MYO5C, PLCB4, CPB2, C4BPA, EPB41L4B, ACAT1, SULT1A1, C1QB, EPB41L3, KPNA2,
GDE1, GNA11, CPA3, AZGP1, COL15A1, AGR2, RAPGEF5, PLCXD1, SUN1, ORM1, ENPP2, CLIC5, RUFY3, CLDN1, C4BPB, GPI, SDC2, PLAAT3, ALB, AMOTL2, PRKCB, STK26, DCN, CDS1, FMO5,
CLPX, F5, CYFIP2, KLHL41, SCAMP1, PLXNB2, ART3, GIMAP6, CEP15, IRS1, SFTPB, REC8, CHP1, FDXR, BGN, SRSF1, BTBD3, SLC27A2, DPYSL3, AHSG, AOX1, GATA2, RNASE1, KDM5D, SERPING1,
GOLGA8A, SOX4, TIMP1, MYO1D, CELF2, HLA-DPA1, IRS2, MAN2A1, CRHBP, UGT2B15, CD99, CNOT7, INTS3, PON3, INSR, TFPI2, SNX1, PIEZO2, CILP, HMGB1, CDIPT, KRT18, KCTD14, COMP, CNTNAP2,
ITGBL1, RAB13, ZBTB16, PLS3, LSM5, PLXNC1, KCNK1, UBE4A, SLC6A15, CD200, AGPAT5, ERG, BEX4, AKAP1, ZWILCH, CERS2, CCND1, NPY, ZNF12, ZFPM2, C6, DHCR24, AOPEP, ETFB, PUM1,
HNRNPA3, CYP1A2, ZNF91, CLC, SNRPA, TAX1BP3, CXCR4, AP1S2, ARL5A, CCR2, MAGEA3, GLS, AOC3, EPAS1, COL14A1, SELENOP, SMARCC2, SLC37A4, DDX39A, APOH, EPCAM, ABCB6, IARS2, DUSP4, SLC26A2,
DKK3, PBX3, MAN2C1, FMO3, RTN4, SULT2A1, MERTK, SEPTIN4, GSN, CEACAM6, ADH1B, CDO1, CREBZF, STIP1, MLXIP, COL11A1, CORO1B, NUDC, TTR, SNRPB, HACD1, SERPIND1, LOC283683

Decreased expression (250):
RELB, AQP3, CA12, CSTA, PRR7, KRT13, PLCB1, ROBO1, COG7, PI3, SLC4A4, SPRR3, KRT17, CXCL5, CD9, KRT14, BHLHE41, SRGN, CALML3, SERPINA3, PPP1R3C, ZNF185, DENND2D, SERPINB3, BBOX1,
S100A9, IL2RG, COXFA4L2, SERPINB4, IFI6, RHCG, KRT6A, NPAS2, FABP5, KLK6, CDH6, S100A7, LCN2, PITX1, CXCL8, TRIM29, KRT16, CHI3L2, NIBAN1, PTHLH, KRT5, ADM, DOK5, IL1RN, LY6D,
PRSS21, DDX11, KRT15, S100A8, FCGBP, AMDHD2, EYA2, IFI27, PCOLCE2, ABCG2, IGFBP4, VCAM1, TKTL1, BCL3, PPBP, MLF1, GJA1, S100A2, C1orf54, CD83, SPRR1A, RAB29, PDZK1IP1, IKBKE, EFEMP1,
EIF5A, S100P, BPGM, PRB4, TNFSF10, BCL2A1, CDC42, MUC5B, PITX3, SERPINB2, SLC4A1, P3H2, FABP4, DDIT3, SLC2A1, SPRR2B, STEAP1, COG5, CRABP2, PHACTR1, EMX2, TSPAN1, MMP7, CYBA, CFLAR,
COCH, FGFBP1, TRIM16, MATN2, LGMN, BCL11A, SPIB, CETN2, PITPNC1, IVL, F12, ADD3, TFPI, PRKACB, SPINK5, TNFAIP3, ALDH4A1, NMB, RGS10, CRNN, CDC42EP4, MNAT1, KRT6B, MAPT, PLAT,
SLC22A4, CARMIL1, PF4, DNAJC7, CSRP2, SERPINB5, HOPX, HEY1, LCP1, CD48, IL17RB, PLBD1, NFKBIE, AK4, LXN, CSRP3, ALDH9A1, TRH, GMDS, PTN, ISG20, LTF, COL9A3, CLTB, NPAS3,
AKAP12, EPHB2, ABLIM1, CCL5, ALAS2, FAM234B, RCAN1, SPRR1B, CD79B, HSP90B2P, TP63, FOXG1, H2AC6, CRELD2, TGM1, TIMP4, GYPC, WWC1, ZNF395, NTRK2, MME, PRB1, TBX2, YPEL5, TMEM45A,
HERC6, PODXL, PDE4D, CDH3, PRAME, HOXB7, IGF2BP3, IFITM1, RRAS2, PHLDA1, AHSP, MRPS10, RNASET2, WNT5A, DEFB4A, POLE2, PTGER4, POLB, JAG1, HNRNPL, LYPD1, ZHX2, EDN3, XCL1, KLK7,
IFI16, BMP7, KRT23, CCL20, TCN1, CEMIP, VEGFA, PRB3, LRP4, HSD11B2, OPTN, SOX9, TESC, LINC00623, PAMR1, APOC2, PAX5, BASP1, KCNJ16, CXCL3, TWF1, CST7, CXCL12, CAMK2N1, PDIA6,
KLRK1, COL6A3, LY9, KLK8, KLK11, TACSTD2, CALML5, CRABP1, FAM107A, MRC2, TIMM22, ZNF140, MARCKS, FBN2, PFKFB3, XIC, PDGFA, GPM6A, PKP1, SLC6A8, MAFF, TRAK1, HOXD10, PMP2, DRC9

Set: GLRX2
glutaredoxin 2. The protein encoded by this gene is a member of the glutaredoxin family of proteins, which maintain cellular thiol homeostasis. These proteins are thiol-disulfide oxidoreductases that use a glutathione-binding site and one or two active cysteines in their active site. This gene undergoes alternative splicing to produce multiple isoforms, one of which is ubiquitously expressed and localizes to mitochondria, where it functions in mitochondrial redox homeostasis and is important for the protection against and recovery from oxidative stress. Other isoforms, which have more restrictive expression patterns, show cytosolic and nuclear localization, and are thought to function in cellular differentiation and transformation, possibly with a role in tumor progression. [provided by RefSeq, Aug 2011] (NCBI Entrez Gene Database, 51022)
Link: https://ncbi.nlm.nih.gov/gene/51022
